Organism: Homo sapiens
Source: Enrichr library LINCS L1000 Chem Pert
Set type: genes differentially expressed after treatment with a drug or compound
Resource: https://clue.io/

Up-regulated or higher (47):
CRABP2, SPP1, DUSP6, TRIM2, THBS2, MAFF, CD44, PRAME, HOXB6, CYP1B1, PAPSS2, CCN1, NRIP1, LAPTM5, WLS, CBX1, AHR, SRGN, TFPI, ENDOD1, SPTBN1, MSX1, ADAMTS1, TUBB6, STC1,
PRNP, AKAP12, HOXB7, APOD, IGF2BP3, PRKAR2B, CD14, GNPTAB, MAGEA3, OXTR, LEF1, HOXB2, ITPR1, PAM, IER3, TFAP2B, CAST, CD163, MAGEA6, GPNMB, GLA, HOXC6

Down-regulated or lower (37):
PRDX2, PDIA6, DLK1, ALOX5, KRT7, ASS1, AFP, SERPINA1, SORD, APOC1, KRCC1, IMPA2, GSTZ1, PDZK1IP1, CALB1, EIF5, ID1, NIPSNAP1, PSMB9, RIDA, SOX9, PFKL, PCLAF, SLC27A2, GSTA1,
CD24, C6orf62, FYB1, ADIRF, CLU, NTS, CPA3, ADH5, LGR4, AGT, DBI, CLDN10

Gene list: LJP006 HEPG2 24H-BMS-345541-3.33
